SFMBT1
Homo sapiens, Harmonizome dataset CM4AI KOLF21J CRISPRi Gene Perturbation Atlas

Scm-like with four mbt domains 1. This gene shares high similarity with the Drosophila Scm (sex comb on midleg) gene. It encodes a protein which contains four malignant brain tumor repeat (mbt) domains and may be involved in antigen recognition. [provided by RefSeq, Jun 2012] (NCBI Entrez Gene Database, 51460)

Set type: gene perturbation
Association: gene-gene perturbation associations by differential expression of gene A following perturbation of gene B
Measurement: gene expression by RNA-seq

Increased expression (245):
TEKT2 CRYGS IDI2 FIMP1 OR52A5 PTGDR ZFP92 TMED6 PPP1R14D TRPV3 IL5 MCCD1 TP53AIP1 ATP1A4 HNF4A CDC20B C20orf204 DRC5 KCNA2 SLA2 GSTT2 ETV3L MYBPC3 PGBDF PRICKLE4
TPBGL CSRP3 APLN TMEM212 ITIH2 LRRD1 SLC6A7 MS4A4E SCG2 LAPTM5 SLC26A4 PDE6C FFAR4 KCNJ4 PAX8 HYPK BFSP2 IL2RG DOK7 RNF39 OIT3 STEAP4 DDX53 IL23R LBX2
NAA11 HBB LRG1 ASB12 OLFM4 TLX3 TNIP3 C9orf152 SMIM5 CD68 GNG13 PODN CIROZ GBP6 ROPN1L TAS2R60 TMIGD1 TRIM31 GPR37L1 LY6K TBX10 GATA2 KL EIF2S3B SMIM41
TEX53 STRIT1 WASH8P INSYN1 RHEX LY6L NFILZ MPIG6B CCDC187 BNIP5 PRG4 MOV10L1 CLEC3A NXPE4 PTGDR2 VIT PCDHA3 PCDHA2 ACTL10 PVRIG DNMT3L KLF17 HPR OR8D4 ROPN1
WNT9B GDF6 IL7R VCX3B SAA1 PLB1 OR2A12 CATSPERT OLAH FRMD7 WFDC13 CEBPE KLHL41 C16orf78 ALDH3A1 NPHS2 LIMS3 NUTM2B TBPL2 SLITRK1 PATE1 MSMP CITED1 CLCA4 CYP2A6
TMIGD2 DMTN CST7 VSTM1 RGS13 ERICH4 OLR1 LRRC46 TESPA1 AQP7 GP1BB IP6K3 NANOGNB ADAMDEC1 IGF2 AQP1 TGM7 CXorf58 SMPD1 TAS2R43 ANGPTL5 DRD5 IL1B CHRDL2 ASCL1
GHRH GALNTL5 MRGPRX3 CFI LHB LYZL1 REG1A KCNA5 SLC51B RTN4RL1 C20orf144 ITGAD TMPRSS13 BIN2 LRRC31 SEC14L3 CYS1 TMPRSS12 C22orf42 CBX8 NOTCH1 YTHDF2 PDGFA ADAM12 DRD3
SEMA3G MAPK8IP2 STYXL2 TMEM235 AHSG INHA DNAH1 SCO2 TUBA8 BCL2L15 PAH RPS24 ZNF440 FNDC11 C11orf96 ISM1 FERMT3 POP1 RPS7 CCDC120 NUB1 TM4SF18 LMOD1 FGF16 TMED3
CRABP2 HSH2D SLC9B2 FOXA3 ZMIZ2 MFN2 PABPC1 CCDC127 PLCD4 RNF146 TAF6L PHF19 BAX ENDOG FAM167B FXYD3 SDR16C5 MSX2 PLPP7 RPL13A FAM184B GRIN3B CNST SLC8A1 SPRTN
OR4D9 PIP4P2 ASRGL1 KHDRBS2 RASGRP2 JCAD MAFB PDCD2L ENOX1 IMPDH1 DBI OPTN SPATA21 TIAM1 OLA1 HDAC5 NBAS ADCY2 ZC3H4 FGF1

Decreased expression (101):
GABRD, TMIE, CMKLR1, GOLGA6L10, AOAH, LOXL4, IL12RB1, RS1, NLRC3, SPINK6, CXCL2, SNPH, DIO1, FRMPD1, NR4A3, PRELP, MAEL, IL31RA, SLC52A1, IHO1, ZNF527, CLDN14, FAM131C, ZCCHC12, RBM44,
ST18, LYL1, PCDHAC2, TMPRSS4, ARHGEF38, RNF113B, CYYR1, SPMIP4, WASHC2A, SUSD5, PRDM6, TRPV2, TOMM40L, TIMM21, KRTCAP3, WWP2, FES, CNTNAP4, FOXJ3, SVOPL, NCALD, GNB5, ZNF853, TCEANC2, RASL12,
TAF1, MT1X, TCP11L2, HGSNAT, EIPR1, MICALL2, SSR2, CENPM, ZNF365, SFMBT1, LIMK2, GPC6, APH1A, ADH6, KAT6B, DNAJA2, PIAS1, WDR49, GPNMB, ZDHHC21, STX18, PLEKHD1, CD53, ADGRD1, HIGD1B,
TRPA1, POLR3GL, ARHGEF25, NOS2, RCBTB1, ZNF626, APP-DT, COX8A, RNF24, DNA2, PRR7, CENPO, TMEM14B, SCD, P4HA2, SYPL1, USP44, ZNF667, CYBRD1, ELP1, YAP1, SERPING1, FAM20B, CRYZL1, PYGB,
BAAT
